Organism: Homo sapiens
Source: Enrichr library RummaGEO DrugPerturbations 2025
Set type: genes differentially expressed after treatment with a drug or compound
Resource: https://rummageo.com/

Up-regulated or higher (248):
ANKRD13A CD38 PLCXD2 MTX3 RGS9BP NRXN2 GNG8 MAGEA10 ATP8B3 GM2A NIBAN3 ZNF320 ZNF596 B2M OVCH1 TRERF1 GNA12 ATP6V0A1 GABRB2 SCAF1 APPL2 RYK GLIS2 PLXNC1 EDA2R
SLAMF7 C13orf46 NPC2 PRDX5 SMIM14 PLET1 CCM2L RCAN3 ENPP3 IER2 HIF1AN CCDC184 SYNGR3 CDC123 P3H3 CARD11 NUDT16 RECK TSEN54 TBC1D30 GAMT TRPC7 CD63 DNAAF19 MAP3K1
SPATA7 ATP6V0D1 TLR7 VCL ADD1 TBC1D4 SYTL2 FOXP4 MLF2 SPARC PACSIN3 DCTN1 NLGN2 MREG CAMLG ENAH BOD1L1 UNC13B TBC1D2 NHERF1 TREM1 RGS10 PNKD HLA-DRB1 ATP5F1C
SCARF1 PKN1 CLEC17A C11orf24 A4GALT MFSD2A NUP62CL IDE EXT2 EEF1A1 AHDC1 NAXE TEX9 MOXD1 AIM2 PPM1E TCTN3 SLCO3A1 PDE4A AHR CCNB1IP1 ADAM19 VAV2 CHST2 AVPI1
MAEA PXDN HOXB3 ARFGAP3 PHETA1 DCUN1D3 KBTBD8 KIF3B TESC ATP6V1G1 CLSTN3 NOMO3 CPNE9 KLHL25 ANKRD13B EIF3K TNFSF8 BORCS6 GDI2 RASGEF1A HOXB4 CNPY2 PRADC1 MBD1 RNF4
ZNF415 CBARP SOCS5 SMARCD2 ZSWIM4 CGN ARPC3 KYNU ZNF525 GABARAPL2 KCTD10 CFAP141 ALDH18A1 PELI1 UQCC6 SLC30A3 ZNF232 IRF1 ELL2 BLOC1S4 B4GALT2 HLA-DPA1 SFMBT2 DENND10 SSBP2
TEX19 RASL11A TPGS1 TMEM205 HLA-DOA HLA-DRA HLA-E SH2B3 THG1L ISL2 NIPAL4 LIMA1 ZNF117 ARHGAP9 PCDH9 SEMA4D PEAR1 PHGDH WBP1L ZNF665 ARHGAP44 GLIPR2 SLC6A5 SPATA45 FBXL18
TUFM HLA-DQB2 CCND2 C20orf96 PLEK KCNJ10 MAPK8IP1 PRKD2 ACTR1A MIOS NOL4L USP35 TSLP PTPN5 BTN2A1 PRKCD STX7 RB1 RHOG FAHD1 TBC1D9 DEPTOR SLC6A13 GAB2 EVI5
KLHL32 MEAK7 ANKRD34C SSR2 DYRK4 TRIO ASPH TASOR2 AKIRIN2 TRIM4 ZNF778 HOXA7 MYL12B DIAPH1 ACAA1 UBXN1 GAL3ST4 ALDH1B1 SOX4 PAG1 FGFRL1 ZBTB46 CAMK1D UGT8 CRTC2
KCNH8 GADD45B HLA-DRB3 ISCU ABHD6 SMIM29 PAIP2B CAB39 GLTP C6orf89 HLA-DQA1 SYNGR1 TMCC2 FOXO6 ST3GAL2 HCFC2 ITPRIP GRHL3 PTEN FNDC1 ITGB7 PRDM4 MYO6

Down-regulated or lower (291):
ACOT2, ACP5, ADCY9, AFF3, AGR2, AIF1L, AK5, ALDH5A1, ALLC, ANKRD10, ANOS1, APLN, APOC2, APOL2, APOL3, ARAP2, ARB2A, AREG, ARHGAP33, ARHGEF16, ARHGEF33, ARL10, ARL15, ARMCX2, ARMCX5-GPRASP2,
ARTN, ASAP2, ATF5, ATP1B1, ATP6V1E2, AXDND1, BACE2, BACH2, BCAS3, BCL2L2, BEND3, BEX2, BMP3, BNIP3, BROX, BSPRY, C19orf18, C4orf54, C5orf24, C8orf82, CA9, CALHM6, CAMK4, CARD10, CCAR1,
CD302, CD9, CD96, CDPF1, CEBPD, CELSR1, CFAP47, CHPT1, CHRAC1, CHST11, CNST, CNTLN, COL5A1, CRAT, CRTAM, CRYAB, CSMD1, CSTB, CYP4F2, DAPK2, DCBLD1, DDX6, DERL1, DNAAF4, DNAJA4,
DNAJC7, DRC9, DYNC1I1, ECHDC3, EDDM3B, EGFLAM, EHMT1, EIF5, ENPEP, EPHX2, ESR2, ESRP2, EXD2, F13A1, FA2H, FAIM, FBP1, FBXO4, FCHO2, FMOD, FOXD1, FOXL1, FRG2, FUZ, FZD8,
GABARAPL1, GALC, GALNT18, GALNT2, GCAT, GGT7, GNG11, GPR183, GPRASP2, GRAMD2B, GSG1L, H1-10, HACD4, HMCES, HMGXB4, HPGD, HSBP1, HSBP1L1, ICA1L, ICE2, ID2, IFI35, IFIH1, IFT74, IGF2BP1,
IRAK2, IRF7, IRX5, ISYNA1, ITGB8, ITK, ITM2C, JADE1, KCNG3, KCNJ16, KIFBP, KLHL21, KLHL5, KLRC2, KLRK1, KRIT1, KRTCAP3, LIMD1, LIPG, LOC102724560, LRFN5, LY6E, MCM9, MDM2, MEIS2,
MEMO1, MICOS10-NBL1, MICU3, MLC1, MROH1, MRPS6, MSI2, MTCL1, MX1, NAP1L3, NAP1L5, NAPEPLD, NAPRT, NCOA2, NCS1, NDFIP1, NFATC1, NFE2L3, NKX6-3, NMI, NOL9, NPTX1, NR3C2, OGDHL, OGT,
OR4K2, P2RX4, P4HA2, PARP12, PCBD1, PCDHGA12, PDZD2, PGGT1B, PHF11, PHTF1, PIGU, PITPNM2, PON2, POU2AF3, PPP1R3E, PRELID3A, PSD3, PTPDC1, PTPN13, PTPRC, PXK, PYGO1, RAB25, RAB6C, RALGPS2,
RBBP4, RBFOX2, RBM20, RBM26, RBMS3, RDX, RGSL1, RIBC2, RPTOR, S1PR4, SCAMP5, SCARB2, SCN4A, SDK1, SDR42E1, SELENON, SFI1, SH3YL1, SHTN1, SLC22A17, SLC29A2, SLC35F1, SLIT3, SMAD1, SMAD6,
SMC1B, SNAPC5, SORBS2, SPDYE15, SPIN3, SPINK13, SPINT1, SPO11, SPOCK2, SPRY1, SREK1, SSX5, STAG2, SUMO2, SYNJ2BP, TAS1R1, TATDN1, TBL1Y, TCAF2, TCERG1, TCF7L2, TCTN2, TES, TFPI2, THBS2,
TIMM8B, TLCD3A, TMCO4, TMEM168, TMEM174, TMEM209, TMEM230, TMEM268, TMTC4, TPM2, TRMT2B, TSPYL5, TUBGCP3, TVP23C-CDRT4, TYW2, UCK2, UGGT2, USP13, USP40, VPS35L, WDR11, WNT3, WRAP73, YBX3, YWHAZ,
ZBTB4, ZHX2, ZIC3, ZIM3, ZMYND11, ZNF140, ZNF16, ZNF222, ZNF577, ZNF595, ZNF606, ZNF615, ZNF623, ZNF649, ZNF7, ZNF793

Gene set: GSE151612 4 V 3 PRACINOSTAT HUMAN
Study: GSE151612
